Organism: Homo sapiens
Source: Enrichr library LINCS L1000 Chem Pert
Set type: genes differentially expressed after treatment with a drug or compound
Resource: https://clue.io/

Up-regulated or higher (20):
- BABAM2 (BRISC and BRCA1 A complex member 2)
- EHMT1 (euchromatic histone lysine methyltransferase 1)
- HCRTR2 (hypocretin receptor 2)
- CARMIL1 (capping protein regulator and myosin 1 linker 1)
- FAM149B1 (family with sequence similarity 149 member B1)
- PTGDR (prostaglandin D2 receptor)
- PTK2B (protein tyrosine kinase 2 beta)
- CDC14A (cell division cycle 14A)
- ERG (ETS transcription factor ERG)
- ARHGAP35 (Rho GTPase activating protein 35)
- CHCHD7 (coiled-coil-helix-coiled-coil-helix domain containing 7)
- SASH3 (SAM and SH3 domain containing 3)
- EDA (ectodysplasin A)
- PHKG2 (phosphorylase kinase catalytic subunit gamma 2)
- DSG2 (desmoglein 2)
- MELK (maternal embryonic leucine zipper kinase)
- HSD17B11 (hydroxysteroid 17-beta dehydrogenase 11)
- CFH (complement factor H)
- DNAJC6 (DnaJ heat shock protein family (Hsp40) member C6)
- APOE (apolipoprotein E)

Down-regulated or lower (16):
CRTAP, CTH, CUL9, FZD9, HUS1, IMPG1, L1CAM, PLCB3, PPP2R5D, PRPF4, PRX, RFPL2, SERPINB13, SLC38A7, SYNRG, TBC1D1

Gene set: CPC019 HT29 6H-BRD-K61105081-10.0
